Set: CPC006 A375 24H-7b-cis-10.0
Species: Homo sapiens
Database: Enrichr library LINCS L1000 Chem Pert
Set type: genes differentially expressed after treatment with a drug or compound
Resource: https://clue.io/

Up-regulated or higher (114):
- POLR1HASP (POLR1H antisense, pseudogene)
- NR0B1 (nuclear receptor subfamily 0 group B member 1)
- CCDC144A (coiled-coil domain containing 144A)
- ADCY2 (adenylate cyclase 2)
- MTMR7 (myotubularin related protein 7)
- NSUN5 (NOP2/Sun RNA methyltransferase 5)
- CAPN10 (calpain 10)
- RASGRP2 (RAS guanyl releasing protein 2)
- CCDC86 (coiled-coil domain containing 86)
- PAGR1 (PAXIP1 associated glutamate rich protein 1)
- EIF1AX (eukaryotic translation initiation factor 1A X-linked)
- H2BC4 (H2B clustered histone 4)
- ODR4 (odr-4 GPCR localization factor homolog)
- DCAF6 (DDB1 and CUL4 associated factor 6)
- AQP1 (aquaporin 1 (Colton blood group))
- ITGA4 (integrin subunit alpha 4)
- DUSP22 (dual specificity phosphatase 22)
- CDH3 (cadherin 3)
- ATP2B3 (ATPase plasma membrane Ca2+ transporting 3)
- DCUN1D4 (defective in cullin neddylation 1 domain containing 4)
- P4HTM (prolyl 4-hydroxylase, transmembrane)
- P4HA2 (prolyl 4-hydroxylase subunit alpha 2)
- ZP2 (zona pellucida glycoprotein 2)
- MARS1 (methionyl-tRNA synthetase 1)
- FAM53C (family with sequence similarity 53 member C)
- EDEM3 (ER degradation enhancing alpha-mannosidase like protein 3)
- ATP2B1 (ATPase plasma membrane Ca2+ transporting 1)
- KCNK1 (potassium two pore domain channel subfamily K member 1)
- ZNRF4 (zinc and ring finger 4)
- GNL3L (G protein nucleolar 3 like)
- EPHA3 (EPH receptor A3)
- RAD50 (RAD50 double strand break repair protein)
- ABI2 (abl interactor 2)
- MAP2K2 (mitogen-activated protein kinase kinase 2)
- FBXO9 (F-box protein 9)
- CCL25 (C-C motif chemokine ligand 25)
- ELAVL2 (ELAV like RNA binding protein 2)
- MT1G (metallothionein 1G)
- HSD17B11 (hydroxysteroid 17-beta dehydrogenase 11)
- GUF1 (GTP binding elongation factor GUF1)
- CCKBR (cholecystokinin B receptor)
- NCR3 (natural cytotoxicity triggering receptor 3)
- FGA (fibrinogen alpha chain)
- ECH1 (enoyl-CoA hydratase 1)
- DCAF11 (DDB1 and CUL4 associated factor 11)
- AMDHD2 (amidohydrolase domain containing 2)
- ASRGL1 (asparaginase and isoaspartyl peptidase 1)
- ZZEF1 (zinc finger ZZ-type and EF-hand domain containing 1)
- KIF5C (kinesin family member 5C)
- CCND2 (cyclin D2)
- PLS1 (plastin 1)
- CBLL1 (Cbl proto-oncogene like 1)
- DCAF10 (DDB1 and CUL4 associated factor 10)
- FAM149B1 (family with sequence similarity 149 member B1)
- MEIS3P1 (Meis homeobox 3 pseudogene 1)
- ZNF84 (zinc finger protein 84)
- DDB2 (damage specific DNA binding protein 2)
- NPRL3 (NPR3 like, GATOR1 complex subunit)
- LAP3 (leucine aminopeptidase 3)
- BAHCC1 (BAH domain and coiled-coil containing 1)
- RNF167 (ring finger protein 167)
- FERRY3 (FERRY endosomal RAB5 effector complex subunit 3)
- CFLAR (CASP8 and FADD like apoptosis regulator)
- CCDC177 (coiled-coil domain containing 177)
- NABP1 (nucleic acid binding protein 1)
- ARL4A (ARF like GTPase 4A)
- BTF3P11 (basic transcription factor 3 pseudogene 11)
- ADAM11 (ADAM metallopeptidase domain 11)
- UBQLN2 (ubiquilin 2)
- ZNF839 (zinc finger protein 839)
- CHMP4A (charged multivesicular body protein 4A)
- PNP (purine nucleoside phosphorylase)
- RELB (RELB proto-oncogene, NF-kB subunit)
- APOE (apolipoprotein E)
- APEH (acylaminoacyl-peptide hydrolase)
- EDA (ectodysplasin A)
- RTN3 (reticulon 3)
- CCR9 (C-C motif chemokine receptor 9)
- FAM174C (family with sequence similarity 174 member C)
- TAF1A (TATA-box binding protein associated factor, RNA polymerase I subunit A)
- FBXL12 (F-box and leucine rich repeat protein 12)
- FAM163A (family with sequence similarity 163 member A)
- BAP1 (BRCA1 associated deubiquitinase 1)
- CRBN (cereblon)
- NOX4 (NADPH oxidase 4)
- FXN (frataxin)
- EI24 (EI24 autophagy associated transmembrane protein)
- NR0B2 (nuclear receptor subfamily 0 group B member 2)
- CCL17 (C-C motif chemokine ligand 17)
- DDX18 (DEAD-box helicase 18)
- SMC1A (structural maintenance of chromosomes 1A)
- ATP2C1 (ATPase secretory pathway Ca2+ transporting 1)
- ABCA6 (ATP binding cassette subfamily A member 6)
- TP53 (tumor protein p53)
- UBE2C (ubiquitin conjugating enzyme E2 C)
- FUT1 (fucosyltransferase 1 (H blood group))
- MPIG6B (megakaryocyte and platelet inhibitory receptor G6b)
- CYLD (CYLD lysine 63 deubiquitinase)
- LSM14A (LSM14A mRNA processing body assembly factor)
- HADHA (hydroxyacyl-CoA dehydrogenase trifunctional multienzyme complex subunit alpha)
- NBR1 (NBR1 autophagy cargo receptor)
- SLC27A3 (solute carrier family 27 member 3)
- NR1H2 (nuclear receptor subfamily 1 group H member 2)
- DDIT4 (DNA damage inducible transcript 4)
- FOXC2 (forkhead box C2)
- FOXL1 (forkhead box L1)
- UTP14A (UTP14A small subunit processome component)
- SYK (spleen associated tyrosine kinase)
- VWA7 (von Willebrand factor A domain containing 7)
- FOXRED2 (FAD dependent oxidoreductase domain containing 2)
- TCERG1 (transcription elongation regulator 1)
- TBC1D9B (TBC1 domain family member 9B)
- ASCL1 (achaete-scute family bHLH transcription factor 1)
- ABCA5 (ATP binding cassette subfamily A member 5)

Down-regulated or lower (249):
CLDN11, CNN3, CLTCL1, CASP7, GTPBP4, EIF4G1, CYP2D6, KIFBP, ANKLE2, ADCY2, CNTLN, HOXC4, C7, BCAP29, CNOT2, CACNA1I, ABCD1, ELMO1, EGFL6, DAXX, ARL2, ADGRA2, COX6A1, COL11A1, LSR,
GNB3, COL4A6, CSGALNACT2, HIF1AN, CLEC5A, SACK1E, ALOX12, CRK, ANO10, COX5B, DDR1, CACFD1, ARMCX5, CAND1, VCAN, COL4A3, AOAH, C2CD2, ASTN1, RPL23AP7, IL1B, WDR83OS, ARL1, RPN1, DUSP3,
ADAM5, RAB31, AP4S1, ADCY1, EVA1B, GABRA5, AGGF1, CNOT4, FRAT2, EYA2, APAF1, GAS7, MBTPS1, CD86, CYP19A1, GMIP, EIF5A, HPCA, ARMC8, GMPR2, CRISP3, POU2F2, CAMK2G, CDHR5, ERI2,
ANKHD1, HFE, LAGE3, DLK2, POU4F3, CRYBB1, NRXN2, COL10A1, TOR1A, CLDN9, KIF14, APP, CAPRIN1, LINC00574, CD84, BOP1, HSPA1A, CALR, IKBKE, FERMT2, CDKL5, LINC00652, CD47, PIGB, H2AC4,
EED, ARHGAP26, DLD, CASK, ABHD2, DNAJC9, MACF1, CES3, TRAPPC13, EBP, NPRL3, FXYD3, CENPC, LINC01558, WASF3, ITGB5, COA1, ACTR5, HROB, KNOP1, COL11A2, CPSF7, GRK3, OXCT1, FBXW4P1,
CHST3, BTN3A1, CDC14A, BDH1, ARHGDIB, KCNN2, RFX5, ANXA3, H2AC8, PEBP1, CCZ1, FUBP1, STAT5B, IDH3G, PTK2, GNAS, NTRK2, EGFR, JMJD6, CAPNS1, DEGS1, ALAD, COL5A1, FGF18, AJAP1,
KCNB2, TIMM17B, MRM2, NDUFS3, CPOX, SLC2A9, PAFAH1B3, ALOX5, DEPDC5, SATB1, PPP1R7, SMC4, ATP5MJ, CDH2, FOLH1, COX11, GPLD1, RRP12, CHRNA4, EID1, CDH18, EPHA4, COPE, ZC2HC1C, HNRNPA1,
KHDC4, PPP1R13B, ADI1, APPBP2, GM2A, CASP10, DBN1, HMGCS1, CDC42EP3, IL1R1, GPR25, ADGRE3, BCLAF1, ERN1, COMT, RPL39L, ATP8B4, ANXA5, GPATCH3, AMH, EIF4EBP1, NENF, FH, ERBB3, H2AC6,
CSF1, GUCY1A2, GFI1B, ANKRD27, GUCA2B, AMD1, DCAKD, GK, ENOPH1, DDOST, NGRN, BCL6, ARFIP1, MYL9, H2BC9, RADX, TRAM2, FPGS, GABRG2, ARAP3, LRRC41, GPX7, ACTA1, EFHD2, TOP2A,
DNPH1, ACOT13, GATA3, ARSB, ACTB, IFNA14, FLJ11292, PSME2, CIC, ARHGEF40, FGFR2, ASB1, CDC16, GTF2A1, FRAT1, CDC123, EML3, AKAP6, H2AZ2, DLX4, ASNS, RETREG2, CENPA, CETP
